# Phenobarbital Liver GSE77729

Organism: Mus musculus
Source: Enrichr library RNA-Seq Disease Gene and Drug Signatures from GEO
Set type: genes differentially expressed between conditions of a GEO RNA-seq study
Resource: http://www.ncbi.nlm.nih.gov/geo/

Up-regulated or higher (498):
Bkgd, Degs1l, 9530068E07Rik, A1cf, Aacs, Aadac, Abat, Abca3, Abca6, Abcb11, Abcc2, Abcc3, Abcd3, Acaa1b, Acaa2, Acaca, Acad11, Acadm, Acadsb, Acadvl, Acat1, Acat2, Acat3, Acbd5, Acly,
Acsl1, Acsl5, Acss2, Adh1, Adh5, Adipor2, Adk, Afm, Agxt, Agxt2, Ahcy, AI182371, Ak3, Akr1a1, Akr1c14, Akr1c6, Akr1d1, Alas1, Alas2, Alb, Aldh1a1, Aldh1a7, Aldh1l1, Aldh2, Aldh4a1,
Aldh6a1, Aldh7a1, Aldh8a1, Aldh9a1, Aldob, Amfr, Amy1, Angptl3, Aox3, Apoa1, Apoa2, Apoa4, Apoa5, Apob, Apoc1, Apoc3, Apof, Apoh, Apon, Aqp8, Arcn1, Arf1, Arg1, Asgr1, Atf5,
Atl3, Atp11c, Atp13a3, Atp5f1a, Atp5f1b, Atp5f1c, Atp5pb, Azgp1, B2m, Baat, Bdh1, Bhmt, Bhmt2, Bzw1, C1s1, C3, C4bp, C6, C8a, C8g, Ca3, Cald1, Calr, Canx, Caprin1,
Cat, Ccl9, Cd164, Cdc50a, Cdo1, Cebpa, Cers2, Ces1b, Ces1c, Ces1d, Ces1e, Ces1f, Ces1g, Ces2a, Ces2c, Ces2e, Cfb, Cfh, Chchd2, Chpt1, Clpx, Cltc, Cmah, Cnbp, Col18a1,
Coq8a, Coxfa4, Cp, Cpn2, Cps1, Creg1, Crot, Crp, Csde1, Cth, Ctsd, Ctsl, Cxadr, Cyb5a, Cyb5b, Cyb5r3, Cyp1a2, Cyp2a12, Cyp2a5, Cyp2b10, Cyp2b13, Cyp2c29, Cyp2c37, Cyp2c39, Cyp2c50,
Cyp2c54, Cyp2c55, Cyp2c66, Cyp2c70, Cyp2d10, Cyp2d9, Cyp2e1, Cyp2f2, Cyp2j5, Cyp3a11, Cyp3a25, Cyp4a12a, Cyp4v3, Cyp51, Cyp7a1, Ilrun, Dbi, Dcaf11, Ddx3x, Ddx5, Decr1, Dgat2, Dhcr24, Dld, Dmgdh,
Dnaja1, Dnajc3, Dpyd, Echs1, Eef1a1, Eef2, Egfr, Eif4a2, Eif4g1, Eif4g2, Eif5, Eif5a, Elovl2, Elovl5, Elovl6, Entpd5, Ephx1, Ephx2, Errfi1, Esd, Etfa, Etfdh, F10, F13b, F2,
F5, F9, Fabp1, Fads1, Fads6, Fasn, Fbp1, Fdft1, Fdps, Fech, Fmo1, Fmo5, Fn1, Ftcd, Fth1, Ftl1, Furin, G6pc1, Gabarapl1, Gapdh, Gbe1, Gc, Gcdh, Gck, Gclc,
Gclm, Gdi2, Ghitm, Ghr, Gjb1, Glo1, Glud1, Glyat, Glyctk, Gm13394, Glo1-ps, Gm15459, Gm16332, Ahcyl, Cfhr4, Gm4952, Gm7336, Gnas, Gnmt, Got2, Gpam, Gpd1, Gpt2, Gpx4, Gsta2,
Gsta3, Gstm1, Gstm2, Gstm3, Gstm4, Gstt1, Gstt3, Gstz1, H2-Q10, H3f3a, Hacl1, Hadh, Hadha, Hadhb, Hao1, Hdlbp, Hibadh, Hmgcl, Hmgcr, Hmgcs1, Hmgcs2, Hnf4a, Hnrnpa2b1, Hnrnpa3, Hnrnpk,
Hpd, Hsd11b1, Hsd17b4, Hsd3b5, Hsp90aa1, Hsp90ab1, Hsp90b1, Hspa5, Hspa8, Hspa9, Hspd1, Idh1, Idi1, Igf1, Iigp1, Il1rap, Inmt, Insig1, Insig2, Iqgap2, Itgb1, Itm2b, Keg1, Khk, Kmo,
Krt8, Kynu, Lactb2, Lamp1, Lamp2, Lap3, Laptm4a, Lars2, Lgals9, Lifr, Lipa, Lipc, Lman1, Lpgat1, Lrp1, Lypla1, Man1a, Mat1a, Mcfd2, Mdh1, Me1, Tmt1a, Mgll, Mgst1, Mia2,
Mlec, Mmut, Msmo1, mt-Atp6, mt-Co1, mt-Co2, mt-Co3, mt-Cytb, mt-Nd1, mt-Nd2, mt-Nd4, mt-Nd4l, mt-Nd5, mt-Nd6, Mttp, Mug1, Mup11, Mup13, Mup2, Mup20, Mup21, Mup3, Myo1b, Nadk, Nadk2,
Nat8f2, Ncoa4, Ndrg2, Ndufs1, Nedd4, Nsdhl, Otc, P4hb, Pah, Pank1, Paqr9, Pbld2, Pcbd1, Pcx, Pcyox1, Pdha1, Pdia3, Pdia4, Pdia6, Pdk1, Pgk1, Pgrmc1, Phyh, Pigr, Pklr,
Plg, Plin2, Pon1, Por, Ppia, Ppp1r3b, Prdx1, Prdx6, Proc, Proz, Ptp4a1, Ptprf, Pygl, Pzp2, Rack1, Rad23b, Raet1d, Rapgef4, Rarres1, Rbp4, Rdh11, Rdh7, Reep6, Rgn, Rida,
Rnf11, Rnf13, Rpl29, Rpl3-ps1, Rpl4, Rps2-ps10, Sar1b, Sc5d, Scd1, Scp2, Sdha, Sdhd, Sec14l2, Selenbp1, Selenop, Selenot, Sema4g, Sephs2, Serinc1, Serinc3, Serp1, Serpina12, Serpina1a, Serpina1b, Serpina1c,
Serpina1d, Serpina3m, Serpina6, Serpinc1, Serpind1, Serpinf1, Sgpl1, Shmt1, Slc10a1, Slc17a8, Slc22a1, Slc22a30, Slc25a5, Slc26a1, Slc27a5, Slc2a2, Slc31a1, Slc38a4, Slco1a1, Slco1b2, Sod1, Sppl2a, Sqle, Sqor, Sqstm1,
Ssr3, Stard10, Stard4, Stbd1, Suclg2, Sult1a1, Sult1d1, Sult2a8, Surf4, Tars1, Tat, Tdo2, Thrsp, Tkfc, Tlcd4, Tle5, Tm9sf3, Tmbim6, Tmed2, Tmem176a, Tmem205, Tmprss6, Tpi1, Tprkb, Tpt1,
Tram1, Ttpa, Ttr, Txn1, Ubb, Ubc, Ube2d3, Ugdh, Ugp2, Ugt1a1, Ugt1a5, Ugt1a9, Ugt2a3, Ugt2b1, Ugt2b34, Ugt2b35, Ugt2b36, Ugt2b5, Ugt3a2, Uox, Upb1, Uqcrc2, Vcp

Down-regulated or lower (498):
Tedc2, 1700048O20Rik, Chlsn, 4833420G17Rik, Aamdc, Abcg5, Acaa1a, Acot1, Acox1, Acp5, Acsf2, Acy1, Adam23, Adgre1, Adh6-ps1, Ahsg, AI606181, Akap8l, Akr1e1, Alg8, Ambp, Amn, Ang, Ano10, Apcs,
Apobec3, Apoc4, Apoe, Apom, Aqp11, Arf5, Arl2bp, As3mt, Asap3, Asb18, Ass1, Atg16l2, Atox1, Atp11a, Atp5f1e, Atxn1, Avpr1a, AW822252, Axl, BC089597, Bcdin3d, Bcl6, Bcl7c, Bglap3, Bmf,
Btg2, C1qa, C1qb, C1qc, C4b, C9, CAAA01147332, Cacna1d, Camk2b, Cars1, Cbs, Ccdc12, Ccdc163, Ccl24, Ccl6, Ccnf, Ccs, Cd163, Cd207, Cd276, Cd300a, Cd300c2, Cd300ld, Cd4, Cd5l,
Cd72, Cd74, Cdhr5, Cdk4, Cdpf1, Celsr1, Cep85, Ces3a, Ces3b, Ces4a, Cfap126, Cfhr1, Cfhr2, Cfp, Chd3, Chka, Cib1, Cish, Clec4f, Clns1a, Cnbd2, Cnppd1, Cradd, Crip2, Crlf2,
Csad, Csf1r, Cspg5, Ctsc, Ctse, Ctss, Cxcl1, Cxcl13, Cxcl14, Rtl8a, Cyb561, Cyb5r1, Cyba, Cyp21a2-ps, Cyp26b1, Cyp27a1, Cyp2c38, Cyp2c40, Cyp2c67, Cyp2c68, Cyp2c69, Cyp2j9, Cyp2u1, Cyp3a13, Cyp4a10,
Cyp7b1, Dct, Ddt, Derl3, Dexi, Dhx40, Dio1, Dnai1, Dpp7, Dpy19l3, Dpysl2, Ebp, Egr1, Eif3j1, Eif4ebp3, Enho, Erbb4, Etnppl, Evc, Extl1, Fam187b, Fam222a, Fam25a, Fam81a, Fam89a,
Fcer1g, Fcgr1, Fcna, Fga, Fgb, Fgg, Fgl1, Fkbp11, Fmo2, Folr2, Fos, Foxa3, Foxq1, G6pdx, Gadd45g, Galns, Gbp6, Gcnt4, Gdpd1, Gins2, Glb1, Glt1d1, Glul, Gm10154, Gm10240,
Gm10243, Gm10288, Gm10443, Gm10709, Gm12191, Gm12494, Gm12693, Gm12918, Gm13169, Gm13370, Gm13841, Impdh2-ps, Gm15501, Gm18360, Gm20547, Gm20605, Gm20708, GM20721, Gm21970, Gm21972, Gm29216, Gm3650, Gm379, Gapdhrt, Gm42715,
Apoc2l, Gm4956, Gm5424, Gm6158, Gm6563, Gm8210, Gm8355, Gm9385, Adrm1b, Gmfg, Gnat1, Gpatch4, Gpr146, Gpx1, Grk1, Grn, Gstp1, Gstp2, Guca1a, Guk1, Gvin1, H2-Aa, H2-Ab1, H2-Eb1, H2-K1,
H2-Q5, H2-T10, Habp2, Hal, Hapln4, Hba-a1, Hba-a2, Hbb-bt, Hck, Hdc, Hhex, Hip1r, Hmga1, Hnf1b, Hp, Hpx, Hsd17b13, Hsd17b6, Hspb1, Hypk, Ier2, Ifi27, Ifi27l2a, Ifi30, Igfbp1,
Igfbp2, Igsf23, Ihh, Il6ra, Inhbc, Irf5, Isyna1, Itih3, Itih4, Itpripl1, Josd2, Jpt1, Junb, Kifc2, Klhdc8a, Kng1, Kpna2, Kyat1, Lad1, Laptm5, Lbp, Lcat, Lcn2, Leng8, Lgr5,
Lhpp, Lipe, Lrg1, Lrp2, Lyrm7, Marco, Mcc, Me2, Me3, Metap1d, Mettl23, Midn, Miga1, Mlh1, Mmd2, Mms19, Morn2, Mpp4, Mpzl1, Mrps21, mt-Nd3, Mt1, Mt2, Mthfd2, Mug2,
Mup-ps15, Mup-ps21, Mup-ps28, Mup-ps6, Mup10, Mup12, Mup14, Mup16, Mup17, Mup18, Mup19, Mup5, Mup6, Mup8, Mup9, Myo7a, Nab2, Ncf1, Neurl3, Nfia, Nhlh2, Nme6, Nnmt, Notum, Npr2,
Nr0b2, Nr1i3, Nt5dc2, Nuggc, Oaf, Oat, Orm1, Orm2, Osgin1, Ovca2, Pagr1a, Paqr7, Pcbp4, Pck1, Pcolce, Pde9a, Pecam1, Peg10, Pemt, Pfkfb1, Pglyrp2, Phb1, Phlda1, Pigx, Pilra,
Pilrb2, Pim2, Pkd2, Pla2g7, Pld4, Plekhb1, Plekhg3, Plekhg5, Plxnb1, Pm20d1, Pmm1, Pnpla1, Ppfibp2, Ppm1k, Ppp1r9a, Prkcsh, Prr14, Psmb8, Psmb9, Ptgs1, Pttg1, Qsox1, Rab11fip4, Rasgrp2, Rdh9,
Reep5, Repin1, Rfx4, Rnase2a, Rnase4, Rnd1, Rnf152, Rnf43, Robo1, RP23-179K7, RP23-234F23, RP24-560O24, Rpgrip1, Rpl14, Rpl15-ps3, Rpl21, Rpl22l1, Rpl26, Rpl27-ps3, Rpl28-ps1, Rpl3, Rpl31-ps8, Rpl35a-ps2, Rpl35a-ps3, Rpl35a-ps6, Rpl35a-ps4, Rpl37a, Rpl39-ps1,
Rps12l1, Rps18-ps3, Rps2, Rps21, Rps26, Rps27rt, Rps28, Rps3a1, Rsph3b, Rundc3a, S1pr5, Saa1, Saa2, Saa3, Scnm1, Selenbp2, Selp, Serpina11, Serpina1e, Serpina3k, Serpina3n, Serpina9, Serping1, Sgce, Sh3bgrl3,
Sigirr, Slc11a1, Slc13a5, Slc16a11, Slc1a2, Slc22a7, Slc25a22, Slc27a1, Slc38a3, Slc39a2, Slc39a4, Slc3a1, Slc41a2, Slc43a1, Slc6a1, Slc7a2, Slc7a5, Slc8b1, Smim22, Snap47, Snx22, Socs3, Sord, Spata2l, Spry4,
Srrd, Steap3, Tap1, Tapbp, Tbc1d30, Tcf7, Tcf7l2, Tcp11l2, Tent5c, Tff3, Tgfbr3l, Tiam2, Timd4, Tnfaip8l1, Tk1, Tlcd2, Tmc7, Tmem150a, Tmem181a, Tmem25, Tmem98, Tmsb4x, Tpm3-rs7, Trf, Trib1,
Trim12a, Trim30d, Trim34a, Trim5, Trpm2, Tspan33, Tspyl4, Tyrobp, Uqcc2, Uqcc5, Vps45, Vsig4, Vtn, Wfdc17, Wfdc21, Ypel3, Zap70, Zdhhc14, Zfp36, Zfp39

Study: GSE77729
